CPC004 HEPG2 6H-amsacrine-10.0
Homo sapiens, Enrichr library LINCS L1000 Chem Pert

Set type: genes differentially expressed after treatment with a drug or compound
Resource: https://clue.io/

Up-regulated or higher (86):
- ATP6V0E1 (ATPase H+ transporting V0 subunit e1)
- KCNMA1 (potassium calcium-activated channel subfamily M alpha 1)
- JPT2 (Jupiter microtubule associated homolog 2)
- IL16 (interleukin 16)
- ASB4 (ankyrin repeat and SOCS box containing 4)
- ZRSR2 (zinc finger CCCH-type, RNA binding motif and serine/arginine rich 2)
- FAM149B1 (family with sequence similarity 149 member B1)
- AQP1 (aquaporin 1 (Colton blood group))
- FPGS (folylpolyglutamate synthase)
- DDX31 (DEAD-box helicase 31)
- CCL25 (C-C motif chemokine ligand 25)
- ZNHIT3 (zinc finger HIT-type containing 3)
- OR2W1 (olfactory receptor family 2 subfamily W member 1)
- TPI1 (triosephosphate isomerase 1)
- ADAMTS8 (ADAM metallopeptidase with thrombospondin type 1 motif 8)
- ZSCAN16 (zinc finger and SCAN domain containing 16)
- ZSCAN12 (zinc finger and SCAN domain containing 12)
- ARSD (arylsulfatase D)
- FOXL1 (forkhead box L1)
- ZWILCH (zwilch kinetochore protein)
- PRPF18 (pre-mRNA processing factor 18)
- DTNA (dystrobrevin alpha)
- CA4 (carbonic anhydrase 4)
- ZNF783 (zinc finger protein 783)
- ISOC1 (isochorismatase domain containing 1)
- ZNRF4 (zinc and ring finger 4)
- ZNF79 (zinc finger protein 79)
- CYLD (CYLD lysine 63 deubiquitinase)
- APOE (apolipoprotein E)
- NRF1 (nuclear respiratory factor 1)
- CASP6 (caspase 6)
- DYRK1B (dual specificity tyrosine phosphorylation regulated kinase 1B)
- KCNJ12 (potassium inwardly rectifying channel subfamily J member 12)
- ZWINT (ZW10 interacting kinetochore protein)
- FBXO24 (F-box protein 24)
- ARPC2 (actin related protein 2/3 complex subunit 2)
- NCAPD2 (non-SMC condensin I complex subunit D2)
- EDEM3 (ER degradation enhancing alpha-mannosidase like protein 3)
- ITGB5 (integrin subunit beta 5)
- HTR5A (5-hydroxytryptamine receptor 5A)
- CACNA1B (calcium voltage-gated channel subunit alpha1 B)
- ZSWIM1 (zinc finger SWIM-type containing 1)
- L1CAM (L1 cell adhesion molecule)
- UBQLN2 (ubiquilin 2)
- ZNF329 (zinc finger protein 329)
- SH3BP5 (SH3 domain binding protein 5)
- DTL (denticleless E3 ubiquitin protein ligase adapter)
- ALOX5AP (arachidonate 5-lipoxygenase activating protein)
- AKR1B1 (aldo-keto reductase family 1 member B)
- OGFOD3 (2-oxoglutarate and iron dependent oxygenase domain containing 3)
- HSPG2 (heparan sulfate proteoglycan 2)
- CDC40 (cell division cycle 40)
- ITGB1 (integrin subunit beta 1)
- UBE2C (ubiquitin conjugating enzyme E2 C)
- BMP7 (bone morphogenetic protein 7)
- ZNHIT6 (zinc finger HIT-type containing 6)
- XRCC4 (X-ray repair cross complementing 4)
- HAVCR1 (hepatitis A virus cellular receptor 1)
- DDIT4 (DNA damage inducible transcript 4)
- CARMIL1 (capping protein regulator and myosin 1 linker 1)
- STAT3 (signal transducer and activator of transcription 3)
- REEP5 (receptor accessory protein 5)
- FNBP1 (formin binding protein 1)
- IGKC (immunoglobulin kappa constant)
- DDX28 (DEAD-box helicase 28)
- ESR1 (estrogen receptor 1)
- ZYX (zyxin)
- TBC1D1 (TBC1 domain family member 1)
- CCHCR1 (coiled-coil alpha-helical rod protein 1)
- BIRC5 (baculoviral IAP repeat containing 5)
- KIF5C (kinesin family member 5C)
- CCND3 (cyclin D3)
- ATP2B2 (ATPase plasma membrane Ca2+ transporting 2)
- PDLIM4 (PDZ and LIM domain 4)
- HDAC6 (histone deacetylase 6)
- HEMK1 (HemK methyltransferase 1, mitochondrial release factors N(5)-glutamine)
- MPIG6B (megakaryocyte and platelet inhibitory receptor G6b)
- GDF10 (growth differentiation factor 10)
- ZNHIT2 (zinc finger HIT-type containing 2)
- AP2S1 (adaptor related protein complex 2 subunit sigma 1)
- VWA7 (von Willebrand factor A domain containing 7)
- ZSCAN5A (zinc finger and SCAN domain containing 5A)
- ZZEF1 (zinc finger ZZ-type and EF-hand domain containing 1)
- NTRK2 (neurotrophic receptor tyrosine kinase 2)
- GUCA1A (guanylate cyclase activator 1A)
- DOK5 (docking protein 5)

Down-regulated or lower (149):
DNAJB1 ERG GPR137B TFDP1 CDK1 CLPP KIAA0753 ICE1 TGFB1 SNCA GJD2 INTS15 COCH ATP5MJ C2CD2 CAPRIN1 DAXX ATP6V0E1 FYN GFI1B DNASE2 USP6NL BLCAP PRKACA ATP5PD
DEGS1 PGGHG HOXA2 CLCNKB BRCA2 CHRNG CASKIN2 SPAG1 NFX1 ARID1A KLHL35 APC CNTFR CASP7 ALDH7A1 CYP1A1 CCDC7 B4GALT5 AKTIP ZC2HC1C DHX38 KRT6B EBP ICAM3 LHFPL6
DCK CRB1 GPRC5B RIF1 DENR STAT5B BEND5 GINS3 SHTN1 RPAP1 QTGAL ATP5ME STX4 FDFT1 ILK CDKL3 AKAP6 COLGALT2 DCTN5 HMGCS1 EXT2 EPS8L2 BRAP CLN3 BAHD1
MAPKBP1 ABHD6 ARTN KPNA3 TPD52L2 ABR ADGRB1 EMX1 NT5DC2 CD81 APOOL ASB8 CACNB1 ASCC3 ADM ACTB EVX1 CALM3 SGF29 ALDH3B1 ERG28 ANKRD12 AGPAT1 CALR BAD
CAPNS1 ATP7A CHL1 BMAL1 ARMH3 SLC35F6 PDPK1 KCNG1 ZNF862 CHIC2 LSR COBLL1 BAIAP3 KDSR ABCC8 RAB21 HNRNPL GABRG2 CD320 DENND1C ACRV1 AMOT GM2A B3GNT3 CPNE6
LRRC41 COMT EP300 TMEM267 GNG5 CPSF7 KCTD12 ASCL1 ADCY2 ASGR2 HOOK1 DCAF8 NGRN TIMM17B CXCR3 EPB41L1 ECHDC3 DPY19L1 CBFA2T2 GDPD5 BACE2 APOC4 ARIH2 ATP9A
